LJP007 HT29 24H-PHA-767491-1.11
Homo sapiens, Enrichr library LINCS L1000 Chem Pert

Set type: genes differentially expressed after treatment with a drug or compound
Resource: https://clue.io/

Up-regulated or higher (31):
ALG8, ASS1, CCL2, CHAC1, DMBT1, DNPH1, EIF5B, FKBP11, GJA1, GPM6B, GPX1, ID1, IGL, LSM5, MMP7, NARS2, NTS, PDZK1IP1, PGC, PNKP, PSAT1, PSPH, SFTPA2, SFTPB, SFTPC,
SIGMAR1, SLC39A8, TCEAL9, TESC, TGIF1, TMEM97

Down-regulated or lower (54):
- ACKR3 (atypical chemokine receptor 3)
- AHNAK (AHNAK nucleoprotein)
- AOX1 (aldehyde oxidase 1)
- APOBEC3B (apolipoprotein B mRNA editing enzyme catalytic subunit 3B)
- APOD (apolipoprotein D)
- ARG1 (arginase 1)
- AZGP1 (alpha-2-glycoprotein 1, zinc-binding)
- BASP1 (brain abundant membrane attached signal protein 1)
- BTG1 (BTG anti-proliferation factor 1)
- CDC42 (cell division cycle 42)
- CITED2 (Cbp/p300 interacting transactivator with ED-rich tail 2)
- CLCA2 (chloride channel accessory 2)
- CRYBG1 (crystallin beta-gamma domain containing 1)
- CST3 (cystatin C)
- CSTA (cystatin A)
- ERBB4 (erb-b2 receptor tyrosine kinase 4)
- FABP4 (fatty acid binding protein 4)
- FBN2 (fibrillin 2)
- FGF13 (fibroblast growth factor 13)
- FN1 (fibronectin 1)
- HBB (hemoglobin subunit beta)
- HLA-DPA1 (major histocompatibility complex, class II, DP alpha 1)
- HOPX (HOP homeobox)
- HSPB8 (heat shock protein family B (small) member 8)
- KLF2 (KLF transcription factor 2)
- KLF4 (KLF transcription factor 4)
- KRT23 (keratin 23)
- KYNU (kynureninase)
- LGALS1 (galectin 1)
- LGALS3 (galectin 3)
- MEF2C (myocyte enhancer factor 2C)
- MIR22HG (MIR22 host gene)
- MKNK1 (MAPK interacting serine/threonine kinase 1)
- MYOF (myoferlin)
- NIBAN1 (niban apoptosis regulator 1)
- NR1H2 (nuclear receptor subfamily 1 group H member 2)
- NRIP1 (nuclear receptor interacting protein 1)
- PIP (prolactin induced protein)
- PLEK (pleckstrin)
- PSME2 (proteasome activator subunit 2)
- RPS11 (ribosomal protein S11)
- S100A11 (S100 calcium binding protein A11)
- S100A12 (S100 calcium binding protein A12)
- S100A8 (S100 calcium binding protein A8)
- S100A9 (S100 calcium binding protein A9)
- S100P (S100 calcium binding protein P)
- SCGB1D2 (secretoglobin family 1D member 2)
- SCYL3 (SCY1 like pseudokinase 3)
- SLC16A3 (solute carrier family 16 member 3)
- SPARC (secreted protein acidic and cysteine rich)
- TAGLN2 (transgelin 2)
- TES (testin LIM domain protein)
- TIMP1 (TIMP metallopeptidase inhibitor 1)
- TMEM255A (transmembrane protein 255A)
